Organism: Homo sapiens
Source: Enrichr library LINCS L1000 Chem Pert
Set type: genes differentially expressed after treatment with a drug or compound
Resource: https://clue.io/

Up-regulated or higher (14):
LHX1, PHGDH, BNIP3, DTX2, DICER1, SYNGR3, SLC27A3, HSP90B1, HSPH1, ZNF586, ALDOB, ZNF10, IGHMBP2, POLD4

Down-regulated or lower (11):
CPA2, CDKN2A, ATP6V1D, COX7C, MIF, CHCHD7, PAK4, CALM1, PLCB3, ACO2, GPR88

Gene set: CPC007 VCAP 6H-t5247673-10.0
